Organism: Homo sapiens
Source: Enrichr library LINCS L1000 Chem Pert
Set type: genes differentially expressed after treatment with a drug or compound
Resource: https://clue.io/

Up-regulated or higher (67):
COQ8A, ZNF783, C11orf71, CASKIN2, NPHP4, CD47, RPL18, COL4A3, PSMB10, ZYX, EIF3M, EP300, ZNHIT3, ZNF839, CXXC1, NIBAN1, TP53BP1, ZNF79, WIPI1, ANP32A, ZNF787, FLT1, CCDC59, DCAF10, POLR1HASP,
ZSCAN12, ZRSR2, REX1BD, ZNHIT1, ZNHIT6, PRCP, MAIP1, TRIM13, FZD2, JUN, ADCY2, ANKRD12, PTK2B, GLRX, NOSIP, EHD2, C1orf35, ASS1, ADH5, CBLL1, C2CD5, APBA1, ZPBP, DYNLL1, ASRGL1,
COMMD4, OXA1L, CDH2, ADAM20, CLN3, AP3D1, ERG28, USP14, ZNF93, ZNHIT2, CD81, SNX6, MAPKBP1, BTF3P11, SNCA, CUL5, CD164

Down-regulated or lower (91):
CLN8, MPZL1, BHLHE40, NCKAP1, ADAM12, GFPT2, AMACR, AK2, EED, PVALB, DSN1, BZW1, CA4, ARHGAP33, HBB, CD8B, SH3BP5, NPR2, ARHGAP19, HS3ST1, FAM149B1, AURKA, CCDC15, HDAC6, GTF3C2,
ALX3, ITGB4, ATN1, SPEN, IL4R, ATXN2L, HNRNPH2, PRPF18, NALF1, NPAT, CD163, TBC1D1, PTPRC, INHBE, PGM1, JPT2, MTCL1, PSORS1C2, TFAP2A, ADAMTS7, XBP1, NR2E3, DYRK1B, EPAS1, ATP2C1,
DPF2, NRIP3, KLC2, CARMIL1, ATG12, SESN1, CD44, OR7A5, CCR9, FAM234B, CDH6, ITGA2B, MBD3, PRAF2, ANK2, DICER1, CDC40, PVR, KAZN, BRAP, HUS1, FAM153A, HLA-DMA, GOSR1, CHN2,
NPY4R, ALDH9A1, LINC01565, BET1, GNA11, FAIM, MACF1, MAP3K3, AQP1, DSG2, ARHGAP35, LMX1B, ATXN10, EN1, ALG12, CPOX

Gene set: CPC006 A549 6H-as605240-10.0
